Gene list: LPHN2 knockdown 96h HA1E
Species: Homo sapiens
Database: Enrichr library L1000 Kinase and GPCR Perturbations
Set type: genes differentially expressed after knockdown, knockout, mutation or overexpression of the named gene
Resource: https://clue.io/

Up-regulated or higher (300):
HSPB7, RNLS, FAH, HBQ1, PRDM11, NFKBIE, ACOXL, ROBO4, KCNN3, OR2F2, MYH13, FN3KRP, VPS41, NEURL1, H4C7, ERC2-IT1, IDUA, TMEM238L, ZNF407, MKRN7P, ARSD, AOC4P, RPGRIP1L, RBMXL2, TACR1,
OTOF, MAP3K2, LAMB4, WSCD2, DEF8, GSC2, ELF5, RAB32, RELA, OR10H1, DMC1, APBB1IP, HCRT, RBBP9, KIF17, BCAT2, MLLT1, PRR34, FN1, MTNR1A, BCAS1, ALX3, TTTY2, MED20, MAGEB4,
SPAG8, KIR2DS4, MREG, TSR3, P2RX3, MIP, TPP1, IL9R, KCNG2, QPCTL, ARHGEF4, IL4R, MUSK, MPIG6B, CDS2, TMEM143, PDX1, PRAMEF12, ABO, LOC100131298, MAN1A2, BIN2, TRPC7, CRACDL, PSG11,
POLD4, HYDIN, HCG9, PACRG, PDE6B, CBLB, ADTRP, PCDHGA11, SRP14, TSSC4, INSL6, USP2, MUTYH, CCL16, SLC39A9, HES2, JAK3, DUS1L, GPR63, METTL1, GRHL2, FLJ13224, ASAP3, SOX14, SSTR5,
OPRL1, CBFA2T3, PARD6B, ZSCAN2, CRYGA, GAS8-AS1, DNAH17, LPCAT3, CSH2, XIAP, FAM224A, S1PR2, CYP2A7P1, TBC1D29P, KCNA10, IL5RA, ELAC2, FICD, TRPM1, PTPN2, ZNF343, NXF2, SLC19A4P, NARS1, RAI1,
THNSL1, ZNF614, ADRB1, GNRHR, BNIP1, ZNF225, SLC22A11, TNP2, SCN1A, PPARD, CACNG5, RPS6KA5, PIK3R4, KCNK7, DDR1-DT, H2AP, ZNF362, ZNF460, LAMA1, RNF19A, PSG9, MGAT5, PRB3, LOC220077, KLK14,
LTB4R2, SPATA31F2P, MBNL3, GP1BB, PCDHA2, DKK2, ADAMTSL2, LENEP, PHAF1, KIDINS220, GRTP1, FAM135A, GAL, CNGB1, GRM1, MORC1, CNTN2, PCDHGA9, TNFRSF4, MCOLN3, VENTXP1, RAB3GAP1, CFAP68, PDZD7, FOXE1,
PDE6A, MTSS2, FOXD3, FAS, MAP3K13, GPR25, EDA, PPWD1, KMT2D, SAMD14, IL36R, TEX13B, FOXK2, DGCR6L, PPP4R4, OR12D3, TAS2R10, RNF17, GYS1, LRP6, RGS14, IFT54, AP3S2, ARMC9, LOC100130331,
AVPR2, TREH, PAPPA2, GALNT3, ZPR1P1, GUCY1B2, CCDC81, LGALS13, KIF25-AS1, MBP, KDM3A, SOX1, CCZ1, TRIM46, CDX1, LLPH, MIR622, TRMT11, OR10H2, A4GALT, VCPIP1, SIK2, NOVA2, SLC35F5, ASB4,
GRIK4, KLHL35, POU3F4, HOOK2, IFT20, MAP1LC3B, GPR32, OXT, PDK2, MKRN3, ZNF79, TBCD, FAM50A, TONSL, KCNJ10, RS1, TDG, UGT2B17, OVOL2, DLGAP1, LRRC3, DTX3, NOP14-AS1, PRAMEF10, RBFA,
CLDN14, GBX2, LAMC2, TRIM48, MPL, TTC22, LOC257152, CACNA1C, HOXA4, RAB40A, MLH3, ZSCAN9, TESPA1, AMELY, CYP7A1, NEUROG1, KCNC2, KLF7, RAD21L1, KRT20, LOC100131532, NPR2, POU3F3, PAGE4, GRAP2,
PCDHGA3, JRK, LEP, CHRNA2, KRTAP4-7, GPR75, RUNX1, CISD1, CFAP43, NGB, LMX1B, CAPRIN1, ST20, ZNF440, NR6A1, CFAP46, AVPR1A, OR2B2, CACNA1G, DR1, FLJ20712, TRPA1, CC2D1A, MYOG, ANKRD40CL

Down-regulated or lower (300):
AACS, ACADVL, ACIN1, ADAMTSL3, ADCY7, ADPGK, AKAP12, ALG12, ANKRD13C-DT, ANKRD17, AOC3, AP2B1, APEH, ARHGAP19, ARHGDIB, ARIH1, ARL15, ART3, ASB8, ATG7, ATM, ATP2C1, ATP6V0A2, ATRNL1, BCL2L13,
BCLAF1, BCORL1, BLTP3B, BMS1, BRCA2, BRD1, BRD8, C1orf21, C22orf31, CABP5, CAMLG, CATR1, CCL23, CCNF, CCNI, CCT8L2, CD180, CDC20, CDC25C, CDC27, CDIPT, CDKL1, CEACAM8, CENPA, CENPT,
CFAP70, CHCHD2, CHD3, CHEK2, CHRNA6, CHSY1, CLCNKB, CLEC4A, CMKLR1, CNGB3, CNOT9, COIL, COPS2, COTL1, CPA4, CPS1-IT1, CRHBP, CRTAM, CSN3, CSTF2T, CSTPP1, CTDNEP1, CYP2B6, CYP2C9, CYP4A11,
DAG1, DALRD3, DDX47, DDX56, DGKZ, DIAPH2-AS1, DNAJB12, DNAJC28, DNMBP, DNMT1, DOK4, DRICH1, DUSP8, EDNRB, EDRF1, EFNA5, EGLN1, EIF4A1, EIF4B, ELOVL2, EPHA5, ERCC6L, F12, FAM186A, FAU,
FBXO9, FCAR, FUS, FXR2, GAK, GATB, GDAP1L1, GJA5, GLB1L, GLG1, GLT8D1, GLYAT, GNAI2, GNG13, GOLGA3, GPBP1L1, GPR31, GRPEL1, H4C11, HAND1, HARS1, HAS2, HDDC2, HMCES, HNRNPUL1,
HSPE1, IFNA10, IFNA2, IFNA8, IKZF2, IMPG1, KHDRBS1, KHSRP, KIF1C, KIF3C, KLHL18, KLHL25, KLRD1, KRR1, KRT38, KRTAP5-8, LARP4, LMNA, LMTK1, LOC100507009, LPAL2, LPAR4, LRFN3, MAP3K12, MAPRE3,
MBNL1, MBOAT7, MCM2, MCM9, MIEF1, MIS18A, MISP, MKI67, MKNK1, MLEC, MORC3, MPP1, MRPL2, MRPS34, MXI1, MYO10, NAA80, NALF1, NCKAP1, NCKIPSD, NDUFA1, NELFA, NFIL3, NKX2-5, NME3,
NOC4L, NOD2, NPY1R, NR1D2, NRF1, NRIP2, NRP1, OR52A1, OR5I1, OR7C2, OSBP2, PAGR1, PARPBP, PCDHB17P, PCGF2, PDE12, PDE4A, PHF8, PIAS1, PIK3R2, PIN1, PLAA, PLEKHA8P1, PLK4, PMEPA1,
PNN, POLG, POLR2I, POLR3F, POP1, POU6F1, PPCDC, PPME1, PPP2R2B, PRODH2, PRR3, PRRC2A, PRY, PSMD2, PTGDR, PZP, QTRT2, RAB1B, RABL6, RAD54B, RAP1B, RASL10A, RBL1, RBM4, RNF126P1,
RPA3, RPP38, RPS14P3, RRP15, RUSC2, SAGE1, SATB1, SEC23IP, SEPTIN6, SERP1, SF3B3, SFMBT1, SFRP5, SHQ1, SINHCAF, SLC23A2, SLC25A31, SLC35A2, SLC38A12, SLC68A1, SLC75A1, SLC7A4, SLTM, SMAD9, SMARCC1,
SORBS3, SPTBN2, SSR2, STMN1, SULT1E1, SUN1, SUV39H2, SYNCRIP, SYT5, TAPBP, TASOR, TATDN2, TBC1D15, TBL2, TCF3, TCP10L3, TFB1M, TGFBI, THSD7A, TIMP1, TLE1, TLR1, TLR4, TMBIM6, TMCO1,
TMEM127, TMEM53, TMEM59L, TMSB15A, TOE1, TOP3A, TRAV8-3, TRD, TRIM3, TRMT5, TROAP, TSPAN32, TUBA1A, TUFM, TULP2, TUSC2, UBA3, UMOD, WDR5B, WDR7, WEE1, WNT10B, XRCC6, ZNF215, ZNF672
